SA-1458610
Homo sapiens, Harmonizome dataset LINCS L1000 CMAP Chemical Perturbation Consensus Signatures

Set type: small molecule perturbation
Association: gene-small molecule associations by differential expression of gene following small molecule perturbation
Measurement: gene expression by L1000 assay

Increased expression (1):
- GAPDH (glyceraldehyde-3-phosphate dehydrogenase)
